# K562 AC480 100NM 24H

Organism: Homo sapiens
Source: Enrichr library Sciplex Drug Perturbation Signatures 2025
Set type: genes differentially expressed after treatment with a drug or compound
Resource: https://jaspar.elixir.no/

Up-regulated or higher (497):
CLHC1, PIEZO1, WDR37, TTC17, GALK2, NUDT3, ARHGAP15, DSTYK, KIF14, ANAPC16, HCFC1, KEAP1, PPP2R5C, UBR3, SLTM, TXLNA, ZRANB3, REST, FN1, CAND1, NSMAF, PTK2B, TTC9C, XPO6, CHD7,
TRIM27, SYCP2, RAB3GAP1, ZNF638, LMAN1, PDHX, RBM28, TMEM87B, GFPT1, QKI, CALN1, FTH1, RPS3, EIF2S2, ITFG1, SPTBN4, SNX29, EPB41, GRB2, RYBP, CELF1, DOCK9, TFPI, PPP3CA, AFG2A,
TMOD1, QRICH1, NUP155, MPV17, R3HDM2, ANKRD26, LDAH, SCAF11, TAMM41, UBAC2, LGR4, PIGB, MAP3K4, CAP1, GABPB1, SENP6, PIKFYVE, SYNCRIP, NUP35, HMGCS1, TASOR, ABCC4, SLAIN2, SLC39A11, MUSK,
PHF21A, SSX2IP, PAPPA2, SSB, NAA16, SNX9, GIGYF2, TTC7B, DEAF1, GATAD1, CPEB3, TPT1, SHQ1, FLNB, P2RX1, SIK3, YTHDF2, TSEN2, AMN1, TXNIP, WARS1, PRRC2B, SMYD4, WDFY3, HIP1,
NT5DC3, PLCB1, R3HDM1, FNIP1, MAPK1IP1L, MMADHC, DNM1, SEC22A, COTL1, CFH, KDM4B, COPA, GOLGA4, NAMPT, CCT2, LSM7, TXK, KIAA1958, PCCA, TMEM161A, TNKS2, SPTBN1, ACSS2, SMC3, RPAP2,
IMMP2L, DEPDC1B, CDKAL1, METTL21A, UBTF, ARL15, MRPL3, RPS9, CALU, SELENBP1, TRIM44, SFXN1, DCBLD2, KBTBD2, TLCD4, PIP4K2A, KDM3B, RPS6KA3, MRRF, SETD2, YIPF2, GNPTAB, CFAP70, ARF1, ALG8,
CEP192, GNGT1, PDCD10, DARS1, RAD51B, ELOVL6, CPED1, WRN, MFGE8, KANTR, ZMYND8, VWA8, SECISBP2L, FAM13A, GFOD1, PDP2, SCN9A, SERPINB1, SNX3, NBAS, TENT2, EPS15, ANKIB1, CDC25C, PKN2,
MARCHF3, TYW1, HEATR3, ZNF609, DDX10, STAT5B, CDC42BPA, UQCRH, ZNF37A, RABGEF1, SGMS1, NCOA2, MIGA2, USP6NL, OTUD5, EZR, NEBL, SLC27A5, TTK, PLEKHJ1, TBPL1, TGFB1, SPIDR, NAP1L1, SEC31A,
COG5, SRFBP1, ITGAV, ABHD3, ADAM17, STXBP5, FAM222B, ENO1, ZZZ3, AFMID, ZFYVE28, KTN1, ZCCHC7, EEF1B2, LRRFIP1, LUC7L3, NAA15, UBR5, TRAPPC9, INTS11, UFL1, ACBD3, AP1S2, TIMELESS, KCP,
ACACA, KIAA0586, RB1CC1, CHD8, NPLOC4, MPZ, RPS21, SOAT2, TEC, MAU2, EPM2AIP1, GPATCH8, RNASE3, HADHA, PEX14, PDCD11, NMU, XRCC5, NR2F2, GATAD2B, SLC35D4, HERC2, NCAPD2, HUWE1, PPP4R2,
AFG1L, BIRC6, MMAB, SSR1, DYNC2I1, PHF20, AGAP1, RUNX1, LNX1, NCAM2, SLC25A37, GNAQ, BICD1, RPL31, LRRFIP2, CTCFL, SEC24A, ZNF282, SDHC, KIF2C, PDPR, MTCH2, ACSM3, SEC61A1, CD55,
PLEKHA2, OXSR1, THOC2, AQR, SLC44A5, CD47, CUTA, TOMM20, RAB11FIP1, TMED8, KIAA0319L, ADGRB3, RAVER1, PKN1, THRB, BCLAF1, MFSD12, PPIL2, ARIH1, RACK1, KLHL8, POLK, FASN, RPL15, PANK2,
G3BP2, CHST11, NAV1, USP25, TEAD1, LIMS1, PDZD8, EIF4G3, ARFGEF1, COPB1, MLXIP, MYCBP2, SLC6A8, RPS13, SELENOI, ASPH, GRB10, SEC24D, SENP5, MINK1, FDPS, SNX8, GRAP2, TWSG1, MRTFA,
RPS6KC1, SUPT16H, ATAD3B, SLC38A1, RAPGEF1, TENM1, HLA-E, UTP14A, IKZF1, LNPEP, USP15, MBTD1, CLYBL, TNRC6C, NF2, UBXN4, ANK3, ANXA2, STRBP, RSRC2, KRIT1, TUBGCP2, SMIM44, LRBA, PRPF40A,
CEP295, TRIM11, PTDSS1, MBNL1, ZC3H4, JMJD1C, RPS6KB1, PCYT1A, ARHGAP24, LARS2, YWHAZ, MLLT10, FBXO42, RREB1, IQGAP2, DLG5, PCM1, ITPR1, TRIM24, SBNO1, BAZ2B, COPG1, BLCAP, TMEM135, DYM,
CCDC91, ZMYM2, TOP2B, ZNF207, B3GALNT2, KHDRBS1, PRIM2, SMAD3, METTL8, PSMD5, MPLKIP, GEMIN5, TCF7L2, SYCP2L, CLINT1, METTL15, PUS7, SUCLA2, PTPRS, P4HA1, RAB2A, DENND1A, ACD, ZBED4, TTC28,
BCAT1, EPHB6, UNC13D, SLC25A12, STAT5A, STAG2, TIAL1, SSH2, SRSF4, SIK2, VTA1, SNX1, HS3ST3A1, SLC25A33, FNDC3B, OLA1, NABP1, RDX, SCLT1, MAP4, CNOT6, RBM15, EIF3B, ZNF92, CNTN5,
PDE4A, PDSS2, SMARCC2, ACER3, PRAME, RPL18, WDR44, XPO7, VHL, CHD6, TUBA1B, PLIN3, SH3BGRL, ZRANB2, MED13L, WDR70, RAB6A, RHAG, LOC112694756, ESYT1, PHF19, ISYNA1, CIZ1, BAHD1, DRC8,
GBE1, STRIP2, OSTC, SNX25, RNF169, WAPL, EP400, UBE2Q2, ZNF644, NFE2L2, UBE2E1, ANKRD11, ALS2, HSF1, DCAF7, TARBP1, ZEB2, FNBP1, PDS5B, MGA, MACROD1, MTDH, RNF213, PPP1R12B, SDCCAG8,
ACSL3, ACTR2, LARP1, TMEM170A, EDEM3, LYPLA1, BCKDHB, MOB3B, KLHL13, DNPEP, KLHL24, MAP1LC3B, PPIP5K2, DCAF10, EMC1, RTN4, UAP1, ACTN4, XPO1, MYO3B, EHMT1, CRPPA

Down-regulated or lower (499):
AATF, ABCB7, ABCC1, ABCC5, ABCF1, ABHD18, ABL1, ABL2, ACIN1, ACOT7, ACTR3, ADAM10, ADAM9, ADAMTS3, ADCY7, ADD3, ADGRE5, ADGRV1, AGAP3, AGO3, AGPAT3, AGPAT5, AGPS, AHCYL2, AIG1,
AKIRIN1, ANKRD12, AP3D1, AP3M1, APLP2, ARHGAP21, ARHGAP6, ARID2, ARMC10, ASF1B, ATG7, ATP1B3, ATXN2, BAZ1B, BAZ2A, BCAP29, BCAP31, BCAS3, BCR, BLM, BLTP3A, BLZF1, BMPR2, BPTF, BRAF,
BRIP1, BTRC, BUB1, CAB39, CAMK2G, CAPN2, CARD11, CARS1, CASS4, CBFA2T3, CBR4, CBX5, CCDC125, CCDC57, CCT3, CD44, CDC123, CDC14A, CDC37, CELSR2, CENPC, CENPF, CENPP, CEP350, CERS6,
CFAP161, CHCHD3, CHD4, CLASP1, CLCN3, CLCN7, CLSPN, CLTC, CLTCL1, CMBL, CNKSR3, CNOT1, CNOT10, COA1, COLGALT1, CORO2A, CPEB1, CPEB4, CPPED1, CR1L, CREB3L1, CREB3L2, CRKL, CSE1L, CSPP1,
CTBP2, CTDSPL2, CUL3, CUL4B, CUX1, DAPK1, DCP2, DDHD1, DDX1, DDX39B, DDX46, DDX56, DFFA, DGKD, DGKH, DHX15, DIAPH1, DLK1, DMD, DNAAF9, DNAH8, DNAJA3, DNAJB6, DNAJC8, DNAJC9,
DNM2, DNMT1, DOCK11, DOT1L, DTNBP1, E2F3, EGLN1, EIF2AK3, EIF3I, EIF4G1, EML4, EPRS1, ERC1, ERC2, ERI3, EVI5, EVL, EXOC4, EXT2, FAF1, FAM13B, FAM168B, FBXL5, FBXO11, FBXW7,
FCHSD2, FLNA, FLT1, FOXJ3, FOXK2, FOXN2, FRS2, FSCN1, FUS, GAB2, GALNT1, GALNT5, GAN, GART, GATAD2A, GATD1, GCN1, GDA, GLMN, GLO1, GLUL, GMDS, GNPDA1, GOLGA2, GPBP1,
GPBP1L1, GRIN2D, GSK3B, GSR, GTF2IRD1, H2AC6, H2AZ2, HBE1, HBG2, HBS1L, HDAC1, HDGF, HDLBP, HECTD4, HIRA, HMGA1, HMGCL, HNRNPA2B1, HNRNPD, HNRNPR, HNRNPU, HOMER1, HP1BP3, HSP90AA1, HSPD1,
IGF2BP2, IGF2R, IQGAP1, ITCH, JAK1, JARID2, JPT1, KANSL1, KATNBL1, KDM1A, KIF21A, KIFC3, KLHDC10, KMT2C, KPNA6, KYAT1, LAMP2, LARS1, LATS1, LCLAT1, LDHB, LEPROTL1, LINS1, LONP1, LRP12,
LRRC8B, LTBP1, LUZP1, LYN, MAP3K14, MAP3K5, MAP4K3, MAP7, MAPK1, MAPK14, MARCHF6, MARCHF7, MAZ, MBD5, MBNL2, MCAM, MDN1, MED12, MED13, MED27, MEF2C, MICAL2, MKLN1, MOSMO, MPG,
MROH1, MRPL13, MRPS18B, MRPS27, MRTFB, MSH2, MTCL2, MTG2, MTHFD1L, MTMR3, MTOR, MYB, MYLIP, MYO16, MYO19, NCAPG2, NCK2, NCOA3, NDUFAF2, NEDD4L, NFATC2, NIPA1, NIPBL, NLK, NLN,
NOL8, NOL9, NOP58, NOSIP, NPAT, NR2F6, NR3C1, NR6A1, NRF1, NRIP1, NSUN4, NT5C2, NUBPL, NUMB, NUP205, NUP214, OGDH, OGFOD1, ORC5, OSBPL9, PAFAH1B2, PARD3B, PCDH9, PDLIM5, PDS5A,
PHACTR4, PHF3, PHGDH, PHIP, PI4KA, PITPNM2, PJA2, PLCD1, PLOD1, PNPT1, POLE2, POM121C, PPM1E, PPME1, PPP2R2A, PPP2R5A, PRDX2, PRKAA1, PRKCB, PRKCI, PRKDC, PROC, PRRC2C, PSMA1, PSMA5,
PSMD14, PSME4, PTBP3, PTGES2, PTPN2, PTPRC, PTRH2, PUM1, QSOX1, RAB10, RAB14, RAB22A, RABGAP1, RABGAP1L, RALGDS, RALY, RANBP1, RANBP10, RBBP6, RCC1, RELN, RFC2, RFX3, RHEB, RHOBTB3,
RICTOR, RILPL1, RNF111, RNF149, RNF168, RNF217, RNF24, RNGTT, ROCK2, RPL27A, RPL28, RPL30, RPL7, RPLP1, RPS11, RPS18, RPS2, RPS28, RPS6, RTCB, SACK1A, SAMD4A, SAMSN1, SCAF4, SCAI,
SCFD2, SCYL2, SEC11A, SEPTIN9, SERP1, SERPINA2, SESN1, SESN2, SETD5, SFPQ, SIPA1L1, SIPA1L3, SLC1A5, SLC22A23, SLC25A2, SLC25A25, SLC25A3, SLC2A13, SLC3A2, SLC6A6, SLC71A2, SLMAP, SMARCC1, SMC4, SMPD4,
SMYD3, SON, SPTLC2, SQLE, SRP72, SRPK2, SSBP3, ST3GAL3, ST6GAL1, STAU2, STIM1, STK24, STON2, STRN3, STX6, SUMF2, SUSD1, SUSD6, SYNJ1, SYNRG, SZRD1, TAF1, TAF3, TANK, TAOK1,
TBC1D23, TBCA, TBL1X, TBX18, TCF25, TCP1, TELO2, THRAP3, TMC6, TMEM108, TMEM116, TMEM181, TMEM63B, TMOD3, TMPO, TNKS, TNRC6B, TOR1AIP2, TPI1, TPM4, TRA2A, TRAK1, TRAP1, TRAPPC12, TRIM33,
TRIM4, TRPS1, TRPV2, TRRAP, TTC27, TTF2, TUBB, TUBB6, TUG1, TUSC3, TUT4, TXN2, UBA3, UBAC1, UBB, UBR1, UBR4, UCK2, USP1, USP37, USP47, USP9X, VCL, VIM, VMP1,
VPS13B, VPS13D, VPS35, VWDE, WASF2, WDR59, XPC, XPR1, YES1, YJU2B, ZC3H12C, ZC3HAV1, ZCCHC17, ZFPM2, ZFR, ZFYVE16, ZKSCAN1, ZNF106, ZNF124, ZNF394, ZNF654, ZNF804A, ZSWIM6, ZYG11A
